Set: CPC018 SKB 24H-gitoxigenin-10.0
Species: Homo sapiens
Database: Enrichr library LINCS L1000 Chem Pert
Set type: genes differentially expressed after treatment with a drug or compound
Resource: https://clue.io/

Up-regulated or higher (114):
- AASS (aminoadipate-semialdehyde synthase)
- ABAT (4-aminobutyrate aminotransferase)
- ABCA1 (ATP binding cassette subfamily A member 1)
- ABCA4 (ATP binding cassette subfamily A member 4)
- ABCF2 (ATP binding cassette subfamily F member 2)
- ABHD2 (abhydrolase domain containing 2, acylglycerol lipase)
- ADAM11 (ADAM metallopeptidase domain 11)
- ADCY2 (adenylate cyclase 2)
- ADCY9 (adenylate cyclase 9)
- ADRA1A (adrenoceptor alpha 1A)
- ALDH3A2 (aldehyde dehydrogenase 3 family member A2)
- ALDOB (aldolase, fructose-bisphosphate B)
- AMZ2 (archaelysin family metallopeptidase 2)
- ANKRD36BP2 (ankyrin repeat domain 36B pseudogene 2)
- AQP1 (aquaporin 1 (Colton blood group))
- ARHGAP28 (Rho GTPase activating protein 28)
- ASIC2 (acid sensing ion channel subunit 2)
- ATP6V1E1 (ATPase H+ transporting V1 subunit E1)
- ATXN10 (ataxin 10)
- AURKB (aurora kinase B)
- B3GALT2 (beta-1,3-galactosyltransferase 2)
- BAZ2A (bromodomain adjacent to zinc finger domain 2A)
- BBIP1 (BBSome interacting protein 1)
- BCKDHB (branched chain keto acid dehydrogenase E1 subunit beta)
- BEX4 (brain expressed X-linked 4)
- BZW1 (basic leucine zipper and W2 domains 1)
- C6orf62 (chromosome 6 open reading frame 62)
- CACNB2 (calcium voltage-gated channel auxiliary subunit beta 2)
- CCL5 (C-C motif chemokine ligand 5)
- CD86 (CD86 molecule)
- CDK4 (cyclin dependent kinase 4)
- CELF2 (CUGBP Elav-like family member 2)
- CEP104 (centrosomal protein 104)
- CEP135 (centrosomal protein 135)
- CGGBP1 (CGG triplet repeat binding protein 1)
- CHMP6 (charged multivesicular body protein 6)
- CLCNKB (chloride voltage-gated channel Kb)
- CLDN7 (claudin 7)
- CLPTM1 (CLPTM1 regulator of GABA type A receptor forward trafficking)
- CNPY2 (canopy FGF signaling regulator 2)
- COL1A1 (collagen type I alpha 1 chain)
- COQ8A (coenzyme Q8A)
- CORIN (corin, serine peptidase)
- CTRB2 (chymotrypsinogen B2)
- CUL9 (cullin 9)
- CYP2R1 (cytochrome P450 family 2 subfamily R member 1)
- DBI (diazepam binding inhibitor, acyl-CoA binding protein)
- DCAF11 (DDB1 and CUL4 associated factor 11)
- DDX4 (DEAD-box helicase 4)
- DEXI (Dexi homolog)
- DGKG (diacylglycerol kinase gamma)
- DIPK2B (divergent protein kinase domain 2B)
- DNAI2 (dynein axonemal intermediate chain 2)
- DNAJC24 (DnaJ heat shock protein family (Hsp40) member C24)
- DTNB (dystrobrevin beta)
- DYNC1LI1 (dynein cytoplasmic 1 light intermediate chain 1)
- ERAP1 (endoplasmic reticulum aminopeptidase 1)
- ERBB3 (erb-b2 receptor tyrosine kinase 3)
- ERG28 (ergosterol biosynthesis 28 homolog)
- ERGIC3 (ERGIC and golgi 3)
- ESR1 (estrogen receptor 1)
- FKBP1A (FKBP prolyl isomerase 1A)
- FUBP3 (far upstream element binding protein 3)
- GABRR2 (gamma-aminobutyric acid type A receptor subunit rho2)
- GAP43 (growth associated protein 43)
- GART (phosphoribosylglycinamide formyltransferase, phosphoribosylglycinamide synthetase, phosphoribosylaminoimidazole synthetase)
- GM2A (ganglioside GM2 activator)
- GNL3L (G protein nucleolar 3 like)
- GRN (granulin precursor)
- GYG2 (glycogenin 2)
- HCRT (hypocretin neuropeptide precursor)
- HDC (histidine decarboxylase)
- IL15 (interleukin 15)
- IL1R2 (interleukin 1 receptor type 2)
- IQGAP1 (IQ motif containing GTPase activating protein 1)
- ITGA2B (integrin subunit alpha 2b)
- KCNJ12 (potassium inwardly rectifying channel subfamily J member 12)
- KERA (keratocan)
- KRT4 (keratin 4)
- LDB3 (LIM domain binding 3)
- MELK (maternal embryonic leucine zipper kinase)
- NFE2L2 (NFE2 like bZIP transcription factor 2)
- NMRK1 (nicotinamide riboside kinase 1)
- NOC2L (NOC2 like nucleolar associated transcriptional repressor)
- NOTCH1 (notch receptor 1)
- NPBWR2 (neuropeptides B and W receptor 2)
- NQO2 (N-ribosyldihydronicotinamide:quinone dehydrogenase 2)
- NR0B1 (nuclear receptor subfamily 0 group B member 1)
- NR0B2 (nuclear receptor subfamily 0 group B member 2)
- PDGFRA (platelet derived growth factor receptor alpha)
- PIP4K2C (phosphatidylinositol-5-phosphate 4-kinase type 2 gamma)
- PNLIPRP2 (pancreatic lipase related protein 2 (gene/pseudogene))
- POU5F1P4 (POU class 5 homeobox 1 pseudogene 4)
- PPIL2 (peptidylprolyl isomerase like 2)
- PTK2B (protein tyrosine kinase 2 beta)
- RARB (retinoic acid receptor beta)
- RFX5 (regulatory factor X5)
- RHOV (ras homolog family member V)
- RPAP1 (RNA polymerase II associated protein 1)
- RREB1 (ras responsive element binding protein 1)
- SH3BP5 (SH3 domain binding protein 5)
- SIRT3 (sirtuin 3)
- SPATA6 (spermatogenesis associated 6)
- STUB1 (STIP1 homology and U-box containing protein 1)
- SYNGR3 (synaptogyrin 3)
- TGFB1 (transforming growth factor beta 1)
- TLE6 (TLE family member 6, subcortical maternal complex member)
- TMEM97 (transmembrane protein 97)
- TNK2 (tyrosine kinase non receptor 2)
- TOMM70 (translocase of outer mitochondrial membrane 70)
- URI1 (URI1 prefoldin like chaperone)
- WWC2 (WW and C2 domain containing 2)
- ZC3H7B (zinc finger CCCH-type containing 7B)
- ZNF821 (zinc finger protein 821)

Down-regulated or lower (110):
COPS7B NAV2 ADGRD2 GNAI2 NR3C2 CDKL3 HAVCR1 CNOT4 KIAA0509 CALM1 GDF11 ASCC1 NRIP1 NUP133 CCDC85B NR2E3 CTSS FXR1 PRLH ABCD3 MYC IFT122 DTNA AQP4 FAM53B
ASAP3 PYCR3 NRXN2 CDC25A AP3B1 CAPN10 KIR3DL1 KRT31 CHD8 PPFIBP2 PTGDR TOP2A CALCRL TCERG1 CTSZ ITPR1 MEAK7 ABCB6 CD7 GRB10 ANKRD49 LILRB3 LILRB2 IDH3A APRT
CHIC2 PECR CDKL2 BCLAF1 CDC14A CSNK2A1 RFC2 CASP2 BMP3 H2BC8 LPCAT4 CDC45 ATP2B2 HFE EEF1D NPHP4 CRYZ DNAJC22 PPIA ADI1 DDR1 AURKA DDX54 ARNT2 HNRNPA3
DECR2 NRSN2 TCF3 CYP2A7 COPS8 ANKRD2 SMYD3 SKP1 NUP98 KIF3B CSPG4 GP9 IER3IP1 KXD1 GGA1 ALOX5AP ATG4A FAT2 ADGRB3 APOOL CEBPA CHL1 CASP1 DNAJC6 TCF20
H1-10 CDC14B P2RY2 WIPI1 ITGB4 TBC1D31 TXLNA CLEC16A HNRNPD PVR
